# monorden

Organism: Homo sapiens
Source: DSigDB
Evidence: expression signature from Connectivity Map microarrays

Down in HL60 cells (10):
- CCDC86 (coiled-coil domain containing 86)
- CTSZ (cathepsin Z)
- GGCX (gamma-glutamyl carboxylase)
- HIPK2 (homeodomain interacting protein kinase 2)
- PEX26 (peroxisomal biogenesis factor 26)
- RPL37A (ribosomal protein L37a)
- TERT (telomerase reverse transcriptase)
- TNPO2 (transportin 2)
- USP48 (ubiquitin specific peptidase 48)
- ZNF512B (zinc finger protein 512B)

Up in HL60 cells (42):
- ABHD3 (abhydrolase domain containing 3, phospholipase)
- AHSA1 (activator of HSP90 ATPase activity 1)
- BAG3 (BAG cochaperone 3)
- BST2 (bone marrow stromal cell antigen 2)
- CACYBP (calcyclin binding protein)
- CASP1 (caspase 1)
- CHORDC1 (cysteine and histidine rich domain containing 1)
- CRYZ (crystallin zeta)
- DNAJA1 (DnaJ heat shock protein family (Hsp40) member A1)
- DNAJB1 (DnaJ heat shock protein family (Hsp40) member B1)
- DNAJB4 (DnaJ heat shock protein family (Hsp40) member B4)
- ENGASE (endo-beta-N-acetylglucosaminidase)
- FKBP4 (FKBP prolyl isomerase 4)
- GTF3C3 (general transcription factor IIIC subunit 3)
- HIBCH (3-hydroxyisobutyryl-CoA hydrolase)
- HNRNPD (heterogeneous nuclear ribonucleoprotein D)
- HSP90AA1 (heat shock protein 90 alpha family class A member 1)
- HSP90AB1 (heat shock protein 90 alpha family class B member 1)
- HSPA1A (heat shock protein family A (Hsp70) member 1A)
- HSPA1B (heat shock protein family A (Hsp70) member 1B)
- HSPA4L (heat shock protein family A (Hsp70) member 4 like)
- HSPA8 (heat shock protein family A (Hsp70) member 8)
- HSPB1 (heat shock protein family B (small) member 1)
- HSPH1 (heat shock protein family H (Hsp110) member 1)
- MBOAT7 (membrane bound acylglycerophosphatidylinositol O-acyltransferase MBOAT7)
- MS4A6A (membrane spanning 4-domains A6A)
- P4HA2 (prolyl 4-hydroxylase subunit alpha 2)
- PCBD1 (pterin-4 alpha-carbinolamine dehydratase 1)
- PDE4B (phosphodiesterase 4B)
- PHTF1 (putative homeodomain transcription factor 1)
- PLOD1 (procollagen-lysine,2-oxoglutarate 5-dioxygenase 1)
- PPID (peptidylprolyl isomerase D)
- PRKACB (protein kinase cAMP-activated catalytic subunit beta)
- SERPINH1 (serpin family H member 1)
- SNAP23 (synaptosome associated protein 23)
- SNORD14C (small nucleolar RNA, C/D box 14C)
- SNORD14D (small nucleolar RNA, C/D box 14D)
- SPAG5 (sperm associated antigen 5)
- SPATS2L (spermatogenesis associated serine rich 2 like)
- ST13 (ST13 Hsp70 interacting protein)
- STIP1 (stress induced phosphoprotein 1)
- TFEC (transcription factor EC)

Down in MCF7 cells (5):
- CYP1A1 (cytochrome P450 family 1 subfamily A member 1)
- RGS16 (regulator of G protein signaling 16)
- CYP1B1 (cytochrome P450 family 1 subfamily B member 1)
- MYC (MYC proto-oncogene, bHLH transcription factor)
- ID1 (inhibitor of DNA binding 1)

Up in MCF7 cells (50):
BTG2 DNAJB4 SLC7A11 TMEM135 PRKD2 LINC00273 KLK6 HSPA6 NAP1L2 SH3BGR HSP90AA1 HSPA1B HSPH1 FGFR2 HMOX1 HIKESHI HSPE1 PPID P4HA2 DNAJB1 GTF3C3 SNAP23 ADCY7 TSPYL4 ANKMY2
AKR1C3 BRF2 DDIT4 BAG2 HSPA4L ME1 DNAJA1 MLLT11 OSBPL1A CASP7 CHORDC1 UNKL ZNF227 SLC5A3 SOX9 ABHD4 DNAJB6 FXR1 OSGIN1 DIP2C CACYBP HSPA1A CSRP2 ABHD3 SERPINH1

Down in PC3 cells (2):
- CYP1B1 (cytochrome P450 family 1 subfamily B member 1)
- CCNE2 (cyclin E2)

Up in PC3 cells (30):
- CACYBP (calcyclin binding protein)
- KRT6A (keratin 6A)
- SERPINH1 (serpin family H member 1)
- CLU (clusterin)
- P4HA2 (prolyl 4-hydroxylase subunit alpha 2)
- HSPA1B (heat shock protein family A (Hsp70) member 1B)
- CCN2 (cellular communication network factor 2)
- CHORDC1 (cysteine and histidine rich domain containing 1)
- HSPH1 (heat shock protein family H (Hsp110) member 1)
- DNAJB1 (DnaJ heat shock protein family (Hsp40) member B1)
- NAP1L2 (nucleosome assembly protein 1 like 2)
- PDZD2 (PDZ domain containing 2)
- HIRA (histone cell cycle regulator)
- CAP2 (cyclase associated actin cytoskeleton regulatory protein 2)
- HMOX1 (heme oxygenase 1)
- GJA1 (gap junction protein alpha 1)
- IL7R (interleukin 7 receptor)
- HSPA1A (heat shock protein family A (Hsp70) member 1A)
- EPS15L1 (epidermal growth factor receptor pathway substrate 15 like 1)
- AHSA1 (activator of HSP90 ATPase activity 1)
- HSPB8 (heat shock protein family B (small) member 8)
- ADCY7 (adenylate cyclase 7)
- OXTR (oxytocin receptor)
- FKBP4 (FKBP prolyl isomerase 4)
- DNAJA1 (DnaJ heat shock protein family (Hsp40) member A1)
- HSPB1 (heat shock protein family B (small) member 1)
- IL15 (interleukin 15)
- PIP5K1A (phosphatidylinositol-4-phosphate 5-kinase type 1 alpha)
- SLC12A7 (solute carrier family 12 member 7)
- HSPA4L (heat shock protein family A (Hsp70) member 4 like)

Down in SKMEL5 cells (15):
H4C11 H4C9 H4C6 H4C1 H4C8 H4C2 H4C16 H4C3 H4C13 RPS11 H4C15 H4C5 H4C4 H4C14 H4C12

Up in SKMEL5 cells (17):
- AHSA1 (activator of HSP90 ATPase activity 1)
- BAG3 (BAG cochaperone 3)
- CACYBP (calcyclin binding protein)
- CHORDC1 (cysteine and histidine rich domain containing 1)
- DNAJA1 (DnaJ heat shock protein family (Hsp40) member A1)
- DNAJB1 (DnaJ heat shock protein family (Hsp40) member B1)
- DNAJB6 (DnaJ heat shock protein family (Hsp40) member B6)
- EIF2AK2 (eukaryotic translation initiation factor 2 alpha kinase 2)
- HIBCH (3-hydroxyisobutyryl-CoA hydrolase)
- HSPA1A (heat shock protein family A (Hsp70) member 1A)
- HSPA1B (heat shock protein family A (Hsp70) member 1B)
- HSPA4L (heat shock protein family A (Hsp70) member 4 like)
- HSPB1 (heat shock protein family B (small) member 1)
- HSPH1 (heat shock protein family H (Hsp110) member 1)
- PPID (peptidylprolyl isomerase D)
- SLC5A3 (solute carrier family 5 member 3)
- TMEM135 (transmembrane protein 135)
